# LJP008 HCC515 24H-belinostat-3.33

Organism: Homo sapiens
Source: Enrichr library LINCS L1000 Chem Pert
Set type: genes differentially expressed after treatment with a drug or compound
Resource: https://clue.io/

Up-regulated or higher (98):
EGFR, MAN2B1, CAMK2N1, MLEC, STC2, TUBA1A, MSN, PIEZO2, PNMA2, HEY1, MAN1A1, SRPX, RGS10, HMOX1, COLEC12, MLLT11, SERPINB9, GPM6B, ARHGAP29, NEFL, CFD, SOX9, EGLN3, RRAGD, TIPARP,
SLC16A6, TPP1, GCLM, FOXF1, CHI3L2, ABHD2, PRKCH, PRAF2, PGK1, DPP4, SYNGR1, TUBB2B, TALDO1, MAP7, IL6ST, BEX1, PCSK1N, CYFIP2, MYH10, SLC1A1, SH3BGRL3, VCAN, SLC2A10, THY1, PTPRC,
SST, LIPA, TXNRD1, LCK, ABAT, ARHGEF3, FAM162A, PSME1, WIPI1, ENO2, RNF167, CPD, C14orf132, RABAC1, H2AC6, H1-0, ATP6V0C, VAT1, PAPSS2, MFAP2, CTSB, SLC2A5, CRABP2, CHPT1, ALDOC,
FBLN5, RAP1GAP, WDTC1, SMARCA1, TIAM1, NDRG1, MAPT, ASPH, AKR1B10, CDA, PPP1R3C, HK1, P4HA1, GLRX, ALOX5AP, CAST, EZR, PLA2G15, PLIN2, RHOB, PRDX1, ELOB, STC1

Down-regulated or lower (81):
CCL8, SRSF7, CD58, CCL2, PALMD, THAP11, SINHCAF, RRM2, C2CD5, CXCL10, NSMAF, IGFBP7, PDGFC, TSPAN8, HMGB2, MRPL49, CCL19, CKS1B, CDK1, SUV39H1, CFH, APOBEC3B, PPM1H, CENPU, CCNA2,
NSD2, TIMELESS, MTHFD2, TOP2A, DCTD, KLK11, BIRC5, JCHAIN, CXCL11, FEN1, LTF, KIF20A, PCNA, IGL, TFDP1, SLCO3A1, CAPN1, PRC1, TYMS, KLF4, FOSL1, PLK1, SOX4, STK26, FEZ2,
ASNS, GALNT3, IDO1, FOSB, TNFSF10, PPP1R1A, NLRP2, JADE2, KLK10, DNAJC9, USP1, LAMP5, CXCL9, FOXM1, SEMA3C, COMT, SULF1, IGLL3P, THBS1, COL15A1, ADI1, SMYD2, SORBS2, EPCAM, ODC1,
RPIA, CRIM1, MAPK13, ZWINT, PCBD1, CSTA
